Gene list: SA-425929
Species: Homo sapiens
Database: Enrichr library LINCS L1000 Chem Pert Consensus Sigs
Set type: genes differentially expressed after treatment with a drug or compound
Resource: https://maayanlab.cloud/sigcom-lincs/#/Download

Up-regulated or higher (249):
PDLIM2 DHRS3 AKR1C2 RNASET2 NINJ2 GPRC5A MSN TFPI GPX3 SPATS2L CXCL1 MDFIC CALB2 CASP2 PDZK1IP1 PLA2G2A AKR1C3 KLK10 AKR1C1 AEBP1 LIMCH1 NETO2 ECM2 RPS6KA2 EGFL6
NFIB COL14A1 SPINT2 COL10A1 MFAP5 MFAP4 SPON1 FABP7 RPS4Y1 ADGRG6 ANXA11 EIF5A UCP2 KRT18 ADGRL2 PALMD BGN HSPB8 NHERF1 KDM5D HACD3 SLC3A1 ITGAE PNMA8A POSTN
FRZB SNX10 TACSTD2 JPT1 OLFM4 ATAD2 TPD52 CTSK ARHGAP29 DRAM1 GMDS OSBPL1A WSB1 IGFBP6 SLPI PVALB ITIH5 AOX1 DHRS2 RFTN1 PSCA TOX ESM1 PTGIS IFT57
SDC1 COL4A3 OXA1L CD302 PDIA3 STAM ALDH1A1 PNMA2 LRP2 EIF2S3 PLAAT3 FABP4 TSPAN8 SPARC EPCAM MAPRE2 SERPING1 FOSB CTSZ ZNF165 ICAM1 PLLP CILP TNFAIP6 RARRES2
UGT2B28 LTA4H ADIPOQ ACTB LOX GPC3 ADAM10 ZNF232 KRT13 GSTT1 CITED2 ANXA3 ENPEP FBLN1 FMO2 SMPDL3A ANPEP SULF1 ASS1 SHMT1 SLC16A5 AZGP1 EPS8L2 PELI1 IGFBP2
DCN FMO1 FBLN5 GOLGA8H ADD3 NDN RRAGD CLEC3B ZSCAN18 PEBP1 CSE1L HLF MXRA5 MMP11 RGS5 TNNC1 IFITM2 TM4SF1 HLA-DQA1 MALL ARHGDIB CHEK1 TMEM140 CCN2 COL11A1
SVIL COMP COL3A1 INAVA SPINK1 ASPA KLK13 ADH1B IFI6 HEBP2 RBP4 SERPINB5 RNF167 TRAM1 NEBL COL5A2 VPS28 PPP1R3C PLBD1 RCBTB2 TSPAN4 IFITM3 IFIT1 FOXC1 BMP2
TPPP3 COXFA4L2 EIF1AY FOLR1 ANGPTL2 ACADL MYBL2 RBPMS IGFBP5 FLRT3 ANXA6 ALDH1A3 KRT19 AK1 CRNN RECK MCOLN1 SELENOP ANXA1 CLEC2B ASPN PLAAT4 GNAS EFEMP1 ZSCAN31
SCD EPHA3 TAGLN CFI ATRAID ALDOA CYP26B1 APBB2 ACAA2 CDC20 FBN1 CFB CCL18 SST BST2 TAX1BP3 ACE2 LRRC17 PLPBP CCN5 FKBP5 SLCO3A1 RARRES1 NPY1R ALOX5
LTF RAB11FIP1 OLR1 THBS2 CRISP3 ADIRF CRABP1 CYP4B1 DHCR24 FKBP1B S100A10 DPP4 NPR3 DAPK1 ACKR3 ACKR4 ABCA8 MAL KLK11 IFI16 PROM1 CXCL14 MGP OLFML1

Down-regulated or lower (245):
ABL1 ACOX2 ACTN1 AGAP1 ALOX5AP APOC1 AR ARMCX3 ASMTL ATG101 ATP13A3 ATP8A1 ATXN7 AUTS2 BACE2 BASP1 BCHE BRD4 BTG1 CA12 CA2 CA8 CAMK2N1 CANT1 CCL19
CCL5 CCR7 CD14 CD320 CD44 CDC25B CDC42EP3 CDK19 CEACAM5 CENPE CHMP4A CITED1 CKB CLCA1 COG2 COG7 COMT CREB3L1 CROT CSNK1E CSRP1 CTH CTSB CTSL CYTIP
DEGS1 DLX5 DNAJA3 DOCK10 DPP6 DSP DUSP2 DUSP5 DYNC1LI2 EFNB2 EIF1AX ENC1 ENO2 EPHB3 EPHX2 FAXDC2 FBXL7 FCGBP FGA FGB FGL1 FKBP11 FTH1 GABARAPL2 GALNT10
GCLC GFAP GMNN GPM6B GPR88 GRB7 GSDMB GTPBP1 GYPC HAL HBD HDAC4 HDAC9 HIC2 HMG20B HMGCS2 IER5 IL2RB IL7R INSIG1 IRF8 IRS2 ITGA5 ITGA7 ITK
JARID2 JMJD6 JUNB KCNMB1 KCNN2 KCTD12 KCTD5 KDM6A KIT KLRK1 KRAS KRT81 LAP3 LBH LEF1 LONP2 LRIG1 LRP4 LRRC59 MAGEF1 MARCKSL1 MCUB MED13 MED15 MED24
MID1 MLPH MPPED2 MRPS2 MT1F MT1G MT1H MT1HL1 MT1M MT1X MT3 MTA1 NANS NDRG1 NEDD9 NEO1 NFAT5 NFATC3 NFKB2 NME4 NOTCH2NLA NPIPB3 NPY NR1D2 NRGN
NRIP1 NUDT11 NVL OPN3 P4HB PCP4 PCTP PDE8B PDP1 PF4 PGAP3 PHACTR1 PIK3CA PIK3R1 PLCB1 PLCB3 PLEK2 PMEL PPBP PRKCA PRMT3 PRUNE2 PTCH1 PTN PTPRD
PTPRE PUF60 REEP1 RGS1 RHOC RNF11 RNF19B RNF43 RPS17 RUBCNL S100A8 SAT1 SATB2 SCG5 SCYL3 SERINC5 SERPINB7 SHROOM2 SIGLEC15 SIK1 SLC12A2 SLC1A3 SLC1A5 SLC26A2 SLC35D1
SLC7A1 SMAD1 SMC1A SMTN SOCS1 SOX9 SPINK2 SPRED2 SPRY1 SPTSSA SRGN STEAP1 STK38L STXBP6 SYT1 TARP TCF7 TFF3 TGFBI THAP11 THUMPD1 TIMM22 TIMM9 TLK2 TM9SF3
TNC TNF TNIK TOX3 TPM4 TPST2 TRIB2 TSC22D1 TSPAN7 TXNIP UBE3C UFM1 VEGFA VEGFC XCL1 YRDC ZBTB38 ZCCHC10 ZFP36L1 ZNF518A
